Gene list: Pgr KO mouse GSE39920 sample 3077
Species: Mus musculus
Database: Enrichr library Gene Perturbations from GEO
Study: GSE39920
Set type: genes differentially expressed after knockdown, knockout, mutation or overexpression of the named gene
Resource: http://www.ncbi.nlm.nih.gov/geo/

Up-regulated or higher (299):
Tuba1b, S100a11, Col6a2, Atp11a, Anxa5, Ergic3, Igsf10, Col18a1, Ncor2, Lima1, Add1, Sox4, Fkbp4, Arpc4, Lhb, Ercc1, Gaa, Rsrp1, H2-T11-ps, Tacstd2, Ctdsp2, Lypla2, Fkbp9, Ndufv1, Gas6,
Cln6, Igh-VJ558, Eftud2, Nbl1, Tgif1, Col6a1, Muc1, Rpl8, Thrap3, Tmem176b, Vcan, Rmnd5a, Eno1b, Tgif2, Pkm, Gtf2i, Ercc3, Rps27a, Myl12b, Gabarap, Mcam, Rpl28, Rpl7a, Slc12a2, Arf5,
Rack1, Dync1h1, Prdx1, Tmem123, Sprr2g, Cdh16, Plac8, Efnb2, Akr7a5, Tnfrsf19, Alad, Grcc10, Hspa1a, Lbp, Pltp, Psmd4, Notch3, Nrep, Hspa8, Pdxk, Itm2c, Dek, Gdf10, Plat, Prkacb,
Ckb, Rpl12-ps1, Dctn1, Rin2, Tubb5, Igk, Lamc2, Qars1, Ubc, Txndc5, Cited2, Rarres2, LOC100504882, Cops6, Mapk3, Pcdhga10, Ddr2, Cxcl14, Eef2, Nsa2, Mmp14, Epc1, D12Ertd123e, Hdac7, H2af-ps2,
Atp5f1e, Pabpc1, Nucleolin, Krt8, Rpl6, Cdk4, Ogt, Ly6e, Rps3, H3c14, Serpine2, Sprr2j-ps, Cox7c, Uqcrh, Hk1, Dnajc9, Dlx5, Rpl41, Macf1, Mup1, Rps11, Gas5, Oat, Ech1, Jchain,
Fn1, Snrp1c-ps2, Trim28, Gm10221, Eif3c, Prom1, Myh14, Rpl34, Adrb2, Dpt, Cox7a2l, Eif4ebp2, Ppp4c, Cirbp, Rpsa-ps10, Ptpn13, Papss1, Grb7, Cox6c, Arl4c, Dsp, Tmsb10, App, Npc2, Psd,
Gpam, Xist, Rpl13, Med27, LOC100504226, Aldh1a1, Ftl1-ps2, Csrp1, LOC67527, Fcgbp, Cct2, Krt36, Ybx1, Aebp1, Numa1, Prpf6, Nudt16l1, Hsph1, Cuedc1, Tmod3, Ddx17, Csad, Igdcc3, Fbln2, Mbtps1,
Epn1, Mcm5, H2-K2, B4galt3, Eif3k, Abcf1, Rplp0, Arf1, Sf3a2, Gm6570, H2ac6, Angptl2, Ctnnb1, Abl1, Rnpep, Ccnd1, Mdh2, Rac1, Ifitm3, Ankrd10, Nisch, Fam171a1, Pigr, Aamp, Slc44a1,
Inppl1, Phpt1, Nnt, Ctnnd2, Cnn1, Ogdh, Gpi1, Nutf2, Llgl1, Rpl27a-ps4, Elob, Gm11353, Zmiz2, Atp5f1a, Sgta, Tkt, Irf4, Cldn7, Sumo3, Lgals1, Gsk3a, Rpl22l1, Tagln2, Hsd17b11, Bsg,
Rps10, Ptov1, Hsp90ab1, Gjb2, Gabarapl1, Ehmt2, Igfbp4, Capn1, Thy1, Acaa2, Nucb1, Kitl, Hspa1b, Klk1b22, Eef1d, Tapbp, Rps26, Fkbp8, Lsp1, Ppp1cc, Eya2, Maged1, Scarb1, Fcgrt, H2-D1,
Psat1, Fndc1, Dio2, Rps19, Ptpa, Rev3l, Ptms, Pcna, Glo1, Igkc, Pcp4, Tgfb1i1, Trpc4ap, Ptprs, Rpl36, Sprr1b, Lama3, Stmn1, Sgce, Snrpb, Entpd4, Josd2, Aimp1, Pnrc2, Rpl19,
Serpinh1, Dusp1, Eif2s3x, Cd24a, Ak3, Jun, Anpep, Zc3h3, Abhd16a, Rpl18, Aldoa, Polr2f, Snx9, Prss23, 9530068E07Rik, Hmgb2, Marcksl1, Dynll1, Safb, Elf3, Igkj1, Atp2a3, Cdc37, Lrp1

Down-regulated or lower (301):
Marchf6, Serp1, Csde1, Retn, Tceal9, Thrsp, Igkv4-72, Nab1, Tmsb4x, Sult1d1, Atf4, Aqp2, Rbp4, Rpl5, Cdc42, Gsto1, Cltc, Gnb2, Hmgb1, Itpk1, Ppp1cb, Hopx, Ptges3, Trir, Galm,
Tpm1, Lamp2, Nek7, Rps3a1, Ppp3r1, Cd9, Erv4, Lrp2, Hnrnph1, Ctla2a, Erdr1x, Cdo1, H2-Aa, Rbfox2, Rpl37, Cst3, Zfand5, Cs, Ramp1, Hmgn2-ps1, Gata2, Anxa1, Gm15772, Fasn, C78339,
Penk, Gnai2, MARC2, Xbp1, GM19558, Spp1, Myadm, Tmx1, Msn, Ly6a, Igkv4-59, Atp2a2, Tfcp2l1, Lyz2, Rsl24d1, Lonp2, Ndfip1, Calb1, H19, Tmed7, BC094435, Ptpn1, Lims1, Nars1, Prkar1a,
Ptp4a1, Chpt1, Gnb1, Ltbp4, Ilk, Gorasp2, Ca3, Tpt1, Igkv4-58, Rpl10, Rps18-ps6, Septin7, Rab18, Tgfbi, Igkv4-74, Rabac1, Cldn4, Rps27rt, Eif1, Comt, Pcbp2, D030029J20Rik, Gtpbp4, LOC674800, Fabp5,
Ctsl, Actg1, Fkbp5, Bex4, Nedd4, Des, Gas1, H2ac21, Ap4s1, Ralgps2, Cnn3, Plxna3, Hbb-b1, Igkv4-71, Col1a1, H1f0, Igfbp3, Aoc3, Tagln, Ptma, Cyb5r3, Lamp1, Ptp4a2, Slc25a4, Rps24,
Kif5b, Gm15987, Ybx3, Actb, Atp6v1g1, Aard, Rgs2, Igkv4-55, Lmo4, H3f3a, Hnrnpll, Ddx3x, Sptssa, 2610005L07Rik, Cd74, Scd2, Dbi, Ier3, Hsp90b1, Adipoq, Clic4, Nptn, Gstm3, Pum2, Klf10,
Cfh, Rasd1, Anxa2, Hoxa11, LOC433053, Zcrb1, Fkbp1a, Etnk1, Sfr1, Surf4, Cyp2f2, Timp3, Cdkn1c, Sdc4, Id2, Ndrg2, Gdpd3, Pnpla2, Mmp12, Mt1, Sypl1, Foxh1, Eif1b, Srsf5, Pla2g10,
Mgp, Blm, Eef1a1, Ltf, Clca1, Cav1, Scd1, Snx4, Plet1, Mmut, Atp1a1, Pmp22, Igkv4-91, Lep, Gm7334, Tubb6, Tomm7, Sparcl1, Calm1, Msx1, Rpl21, H2-Eb1, H3c11, Cox6a1, Hif1a,
Sec23b, Mt2, Atraid, Sparc, Dcn, H2az1, Cldn3, Ywhab, Apoe, Slc25a11, Ahnak, Elovl5, Lrrc58, Rps23, Calm2, Psma3, Serping1, Ddx5, Cd14, Psmc6, Npm1, Lpl, Rpl23a, Kcnj8, Rbbp4,
Igkv4-68, Rps4x, Rps6, Gpx3, Zbtb16, Ly6c1, Pla2g12a, Fstl1, Acly, Postn, Tcf4, Ctsd, Zfp1003, Pdzk1ip1, Inmt, Actg2, Nsmce4a, B2m, Rpl7, Nudt4, Plpp3, Chd4, Gsn, Sfrp2, Ccl21a,
Sorbs1, Cdk2ap1, Pisd, Rab10, BC026585, H3f3b, Id4, Smad4, Wfdc2, Hba-a2, Gnas, Fth1, Hspa5, Hp, Hdc, Pam, Arl1, Msl1, Atp6v0c, Igkv8-30, Smim7, Pcgf2, Cavin3, Zfp36l1, Defa20,
Serinc3, Atp1b3, Ube2r2, Actn1, Gm11847, Pkdcc, Actc1, Sptbn1, Ptp4a3, Ldha, Rpl37a, Alcam, Mat2a, Sox17, Mtpn, LOC100046359, Klf9, Myh11, LOC100045292, Hoxa10, Dnaaf10, Ctss, Igkv4-70, Cfhr1, Adck1,
Hba-a1
